Organism: Homo sapiens
Source: Harmonizome dataset NIBR DRUG-seq U2OS MoA Box Gene Expression Profiles
Set type: drug perturbation
Association: gene-drug perturbation associations by differential expression of gene following drug perturbation
Measurement: gene expression by RNA-seq

Increased expression (17):
MYL2, GNG5, KRT18, MORF4L2, PPDPF, HSPB1, S100A6, CAVIN1, RAPGEF1, TNNT1, RPL37A, CDC20, CMTM6, MTHFD1, SNRPD2, FTL, PRR18

Decreased expression (64):
PGK1, RSL24D1, TARDBP, DPM1, RPS27A, THG1L, XRCC6, XPO5, CDK1, ARL6IP1, TOR4A, RBM12, RPS20, RPS21, ARPP19, RPL38, HNRNPAB, RPS23, RPL30, NME1-NME2, EDARADD, ELAVL1, JPT1, ATP6V0D1, HNRNPD,
TPM1, RPS29, RPL37, RPL27, HNRNPA2B1, CEP250, ARRB2, GTF3A, LSM1, GPBP1L1, RRAS2, RPL36A-HNRNPH2, RPS12, RPA3, RPS17, CBX3, RNF138, GLRX, ACTL6A, MDN1, MAGED1, HIPK1, UBE2K, RNASE1, GPN1,
ZBTB25, NUFIP2, SEC14L2, WDR54, ZFYVE1, BCL11B, ENO1, GNL3, SAMD10, RPL35, UQCC2, PPP3CB, RPL23A, ZNF275

Gene list: AE-64-KN26_10uM
Dose=10uM (Novartis)
